Gene list: AA-01-JO26_1uM
Species: Homo sapiens
Database: Harmonizome dataset NIBR DRUG-seq U2OS MoA Box Gene Expression Profiles
Description: Dose=1uM, Purine-Nucleoside Phosphorylase Inhibitors targeting PNP (Novartis, 3035609)
Link: https://pubchem.ncbi.nlm.nih.gov/compound/3035609
Set type: drug perturbation
Association: gene-drug perturbation associations by differential expression of gene following drug perturbation
Measurement: gene expression by RNA-seq

Increased expression (13):
RPS11, EIF6, PXDNL, BEST4, RPL30, COX4I1, RPS15, SCAND1, COX6B1, NDUFA11, ELOB, RPS5, RPL18

Decreased expression (31):
NMT2 GNAS TRMT5 YBX3 TMEM123 SLC25A15 MYCBP2 TMEM69 REPS1 CREBZF RAB5B PLEKHA8 RNF103-CHMP3 MED14 PDPN KHNYN STAT2 FAM114A1 HNRNPA2B1 ABCD4 RNF166 CYCS BMP5 DHRS2 TMED10
CDR2L PTPN18 GOLGA7 KIF7 SMARCC2 PCBP1
